Organism: Homo sapiens
Source: Enrichr library LINCS L1000 Chem Pert
Set type: genes differentially expressed after treatment with a drug or compound
Resource: https://clue.io/

Up-regulated or higher (18):
ADH5, AMDHD2, AMZ2, APBB2, B3GALT1, BAG4, BNC2, C1orf35, CCL18, CPN2, FAM120A, FOXG1, GNAT1, HNF4A, KAT8, NUDT7, TMEM267, USP14

Down-regulated or lower (13):
ZNF821 NR4A2 ATP2A3 ARHGAP19 ANK2 CCHCR1 BAZ2A POP4 LSM14A NFIB ARID4B PTMA CEP104

Gene set: CPC017 MCF7 24H-ebt or (erichrome black t)-10.0
